Genes Down-Regulated In PC12 Htt-Q74 Vs PC12 Htt-Q23 Upon 72 H Of Induction PMID28499347
Mus musculus, Enrichr library HDSigDB Mouse 2021

Study: PMID:28499347
Set type: gene signatures collected for Huntington's disease research
Resource: https://www.hdinhd.org/

Genes (350):
A4galt, Abca7, Abhd2, Abracl, Acat1, Actn1, Acy1, Adm, Adora2a, Agfg2, Akt3, Ap3s1, Apbb3, Apobec2, Apoc4, Apool, Arhgef28, Asb9, Ascl1, Asic4, Atcay, Atp11a, Atp1a1, Atp6v1b2, Atp8b3,
Aurkb, Bcdin3d, Bdh1, Bhlhe40, Bmp2, Bmp7, Bmyc, Bok, Btg2, C1ql1, C2cd4a, C2cd4b, Cacnb1, Cadm1, Calhm4, Cbln1, Ccdc22, Cck, Ccl7, Ccnd1, Cd9, Cdc45, Cdc6, Cdca3, Cdca7,
Cdk2ap1rt, Cdk5rap3, Cdk6, Cdkal1, Cdo1, Cenpl, Cep41, Cers4, Cfap300, Cfap53, Chaf1a, Chaf1b, Chek2, Chgb, Chrna3, Chrnb4, Cilp, Clic1, Clmn, Clpb, Cntrob, Coa3, Coro1a, Cox4i2, Csrp1,
Csrp2, Ctrc, Ctrl, Cxcl14, Cxxc1, Cyb561, Dbh, Ddc, Ddx39a, Degs1l, Desi1, Dgkh, Dkk3, Dkk4, Dlk1, Doc2b, Dusp1, Dysf, Egln1, Egln3, Elof1, Elovl3, Emd, Eml5, Epas1,
Epb41l4a, Epb41l5, Epha8, Etv4, Etv5, Fahd1, Fam162a, Fam163a, Fam171a1, Fam222a, Fat2, Ffar3, Fhl3, Fignl1, Fkbp2, Fos, Foxd1, G0s2, Gale, Galk1, Galnt14, Galnt6, Gch1, Gja4, Gjb5,
Glod5, Golga7b, Gpr139, Gpr22, Grin2c, Grk5, Gse1, Hand1, Hand2, Hemk1, Hes1, Hid1, Hipk4, Hk2, Hmg20b, Hmox1, Hmx1, Hnrnpdl, Homer2, Hsd17b7, Id1, Igbp1, Igsf9, Ikbkb, Il20ra,
Il6, Irf2bpl, Irs2, Isyna1, Itga1, Itpk1, Iws1, Kcng2, Kcnk3, Kcnma1, Kcnn3, Kif26a, Kif26b, Knstrn, Krt18, Krt8, Lcn2, Lgals1, Lpcat2, Lpl, Ly6d, Lyl1, Mab21l1, Maged2, Mageh1,
Magix, Man1a2, Mcm5, Med18, Mei1, Mest, Mfsd12, Mfsd2a, Mipep, Mis18a, Mmel1, Mmp2, Mpp3, Mtfp1, Mycn, Myo1a, Myof, Nans, Nasp, Neil3, Ngfr, Nnat, Nr4a1, Nrf1, Nsg1,
Nsg2, Nt5dc2, Nuf2, Nup107, Nxph4, Olfm1, Orc6, Osbpl10, Oscar, Otub2, P2ry12, P4ha2, Parva, Pask, Patz1, Pcdha5, Pde3a, Pde4b, Pdp1, Pelo, Pfkl, Pfkp, Pgf, Pgm2, Phc1,
Phox2a, Pi16, Pigw, Plcb4, Plcd3, Plekhb1, Plk3, Plxdc1, Plxnd1, Pmel, Pnoc, Polb, Pold1, Pole, Por, Ppfia2, Ppfibp2, Ppp2r5c, Prkag2, Prph, Ptbp3, Ptpn18, Qrsl1, R3hcc1, Rab33a,
Rab3c, Rai1, Rara, Rassf7, Rbp4, Rcan1, Rcc2, Reep4, Ret, Rfc3, Rgl2, Rgs4, Rheb, Rnf185, Rnf217, Rnf34, Rom1, Rras2, Rrh, Rsph1, Rtn4ip1, S100a6, Sack1d, Scg2, Sctr,
Scube1, Scx, Sdk2, Sergef, Serpine1, Sgpp2, Sgsm3, Sh3gl3, Shisa2, Shisal1, Skap1, Slc16a3, Slc18a1, Slc25a1, Slc25a38, Slc26a4, Slc31a1, Slc35d3, Slc4a8, Slco4a1, Slit3, Smo, Smtn, Snap25, Spa17,
Spdl1, Spem1, Spp2, Spr, Sqle, Srd5a1, Srebf1, Ssbp4, Stac, Stard4, Stc2, Syp, Tagln3, Tdrd5, Tesc, Tgm3, Th, Thy1, Tjp3, Tle3, Tlx2, Tm4sf1, Tm4sf4, Tmem121, Tmem132e,
Tmem147, Tmem158, Tmem255b, Tpbgl, Tpm3, Trim36, Trim47, Trpv2, Tspan1, Ttc12, Ttc9b, Ube2l6, Uck2, Umps, Upp1, Usp39, Utp15, Vamp1, Vasn, Vegfa, Vps33a, Wdr55, Zc2hc1a, Zfpm1, Zmynd8
